# GSE193351 1 V 9 RUXOLITINIB HUMAN

Organism: Homo sapiens
Source: Enrichr library RummaGEO DrugPerturbations 2025
Set type: genes differentially expressed after treatment with a drug or compound
Resource: https://rummageo.com/

Up-regulated or higher (157):
ACE2, ADAM23, ADH7, ANXA10, APOBEC3A_B, APOL2, BOLL, C1QTNF5, C7orf57, CALR, CCL24, CCT5, CD180, CDC20B, CENPF, CEP55, CHRNA1, CHST6, CLCA2, CLEC4C, CLEC7A, CLSPN, CNGB1, COMP, COX7B,
CPA6, CRTAM, CSRP2, CTSC, DBI, DLGAP3, DSC3, DSG3, DUSP4, EIF5AL1, ENO1, EPHB2, FABP5, FCRL5, GJA1, GJA9, GJB2, GPR15, H1-5, H2AC11, H2AC12, H2AC14, H2AC19, H2AC20, H2AC4,
H2AC7, H2BC11, H2BC12, H2BC13, H2BC14, H2BC15, H2BC17, H2BC18, H2BC4, H2BC5, H2BC9, H3C13, H3C7, H4C15, HLA-B, HMGA2, IFNE, IFNG, IGFL1, IL12RB2, IL24, KBTBD8, KCNA2, KCNN1, KLHDC7B,
KLRF1, KPNA2, KRT14, KRT16, KRT17, KRT6A, KRT6B, KRT6C, KRT75, KRT76, KRT9, LAMP5, LCE3D, LCE3E, LCNL1, LIPG, LRP8, LRRC59, MAP3K19, MKI67, MKX, MYH6, MYH8, NEFL, NELL2,
OAS3, OASL, OR1N2, PDCD1, PMCH, POTEF, POU2AF1, PTCHD4, PTHLH, PTMA, RAB19, S100A2, S100A7A, SAMD9, SCG2, SELPLG, SEPSECS, SERPINB13, SERPINB3, SET, SHISAL2A, SLC16A1, SLC16A9, SLC39A6, SLC7A5,
SNRPD2, SNRPG, SPIB, SPRR2G, SPRR3, SRP14, ST8SIA2, STRIP2, TACC3, TENM2, TNFRSF21, TNFRSF9, TNFSF9, TP53TG3F, TREM1, TREM2, TREML2, TRIM49, TRIM64B, TTBK1, TTLL13, TUBA1C, TUBB, TUBB2B, UBC,
WNT5A, YBX1, YWHAQ, YWHAZ, ZBED2, ZNF267, ZNF280B

Down-regulated or lower (184):
COL21A1, CMYA5, FGFR3, TMEM132B, MPP2, C3orf52, SH3GLB2, MEGF6, CNTNAP3C, SHC2, CLEC2A, TBC1D3D, PRODH, EEF2K, CACNA1H, PTPN3, SPINK1, RNF180, MMP28, L3MBTL1, FABP4, GPT, CYP4F12, TOP6BL, PDK4,
SELENOW, SYT17, HSF4, POU2F3, KRT36, PLIN1, OSBPL6, GSTA3, RGPD6, ERCC1, USP40, COL4A5, PDZD2, GATA3, CYP4B1, SRSF5, FAM90A23, ADAMTSL3, CDHR1, CCL27, GPT2, WNK2, NLRP1, PLEKHH1, ASAP2,
TANC1, PLEKHN1, SCEL, NDFIP2, PDZD4, AFMID, MFSD2A, VPS13D, PLA2G4F, PLCH2, USP17L7, ANKRD18A, STARD5, PPM1J, WNT16, MYH14, CERS6, PDE4C, CCDC146, COBL, EPN2, NOL3, INSYN1, CDH4, RAPGEFL1,
ARHGEF37, ZC2HC1A, CELA3A, FHIP1B, INTS3, DNMBP, PHYHD1, IL34, BTC, MAT1A, SSBP2, SOX6, TCEA3, IL17RE, MTMR11, TPRG1, RIC3, OR2T2, GDPD2, CDK10, GRIP2, LIMS2, CYP4Z1, DCST2, ASS1,
IL17RC, ADIPOQ, EPHX2, TTLL3, PIK3C2G, CALCOCO1, PLAGL1, SLC16A10, SOX5, PLEKHG5, PHYHIP, CCDC3, CNTNAP3, GATM, AQP7, UGT3A2, ACADL, CORIN, GALT, FAM133A, SYT8, GPC1, MCF2L, KLF8, CDX4,
CPNE9, SCIN, CYP4X1, ESPN, ERBB4, TACC2, CES4A, COL7A1, SP8, VPS36, ITPR2, TNNI2, PDZD7, SLC43A1, HIVEP3, IL11RA, UST, CYP2W1, NEIL1, TGM5, SERPINA9, ZBTB16, SH3D19, PAMR1, EPPK1,
JMJD7, PTPN21, TNFRSF19, FOS, PTPN13, PNPLA7, ZNF577, PARD3, ADH1B, KIFC2, ATG16L2, D2HGDH, ANO1, ABCA10, DQX1, CABLES1, PTPN20, DOCK1, ZNF862, GSTM2, GNRH1, SGSM1, MAPT, SUSD2, CHP2,
ARHGAP40, ELL3, SERPINA12, EXOC6B, HNF1A, ENTREP1, CA12, HAUS7, MYO3A

Study: GSE193351
